# FGFR1_mutant_25_GDS4046

Organism: Homo sapiens
Source: Enrichr library Kinase Perturbations from GEO
Set type: genes differentially expressed after knockdown, knockout, mutation or overexpression of the named gene
Resource: http://www.ncbi.nlm.nih.gov/geo/

Up-regulated or higher (300):
GRIA3, CLDND1, TGFBR1, NUP93, ISG20L2, SMARCA4, SF3A1, RAN, DCAF1, DDX49, C11ORF48, PRKAR2A, CD247, NOL11, MRPS22, ZNF622, DUS2, GTF3C5, POLDIP2, FTSJ3, LOC158863, UMPS, OGFOD1, NOP14, LINC00261,
PTP4A1, LINC00621, CCDC43, TFIP11, NARS1, FGFR1, CSNK2A1, FAM3C, ME2, URI1, LRATD2, NOP56, XPOT, PRELID1, RBM22, TMED5, COA7, ATMIN, CXorf38, TIPIN, NOL7, CNTD1, RPL7L1, PDGFRA, NPM1,
ZNF576, PSME3, CCT4, AQP3, TXNRD1, MRPL42, TRAF4, HSPA9, TBL3, DNAJA3, CAMTA1, PA2G4, LSM12, CCT2, ARL8B, DR1, SHLD2, CLEC4D, UBA5, MAP2K3, RFC3, UTP3, ANK1, CDV3, ABCE1,
MYBBP1A, NCBP3, TOMM70, MIMS1, TRIM28, CIAO1, PDCD2, NAA15, UBE3A, PSMC6, MLX, PTPRB, PSMC1, PPHLN1, KLHL21, NDUFAF4, CHAC2, PIK3C2G, ALG5, TBPL1, CAPN15, CISH, IPO4, MTG2, NRAS,
GNL2, XPO6, PPARGC1B, NUS1, CEBPZ, KANSL2, C1QBP, DIS3, CDC42EP4, GIPC1, CTAGE1, PUS1, DDA1, ENOPH1, EIF5, PTGES3, PEX3, RAB11FIP2, IL21R, SPCS3, EIF4G1, ATP6V1C1, COQ3, DNAJC11, MRPS35,
NAT10, NKIRAS1, MRPS30, SAR1B, UCHL5, PRPS2, EARS2, IKZF4, DDX31, ZFYVE27, PPP1R8, SMG8, ALDH8A1, KAZN, RTCA, DTYMK, GJB2, EXO1, PDAP1, ELK4, PRMT7, NOL9, MRPL3, TOMM40L, CDR2,
CERS2, DCAF13, LUC7L2, BCCIP, ID1, RPS6KB1, ATP5F1B, FAM66C, MED6, IL18R1, ZDHHC19, PARP14, PRELID3B, BTF3L4, BZW1, TERF2, PPIL1, BMS1, REXO2, ZPR1, WDR12, TRMT61A, TIMM23, DNAJA2, RRP1B,
TWNK, UBE2K, NDUFAF6, SYNCRIP, PQBP1, PWP1, DDX20, TIMM44, COPS8, GOSR1, INTS5, DKC1, NANP, CLN6, KPNA4, ASNSD1, CBX6, DDX52, PGR, PPP1R11, IMPA1, ZCCHC10, NOLC1, OSM, NIP7,
MRPL36, MRPS10, TCOF1, SAMD5, RMDN3, CCDC85B, DCP1A, TUBA1C, PSMD12, KCNK5, MAK16, ZNF880, TDG, JPT2, GMFB, CCNA2, DDX23, SLC39A14, PRR3, SEC61A1, CCT6A, TMEM165, DPH3, LYAR, RCL1,
GAR1, MRS2, PSMA1, KARS1, EXOSC2, CLPTM1L, B3GNT5, CELF1, PRPF4, POLR2F, CMSS1, PITPNB, POP1, TTPAL, KRTAP19-1, MRPL46, PDE12, TMEM254-AS1, PMP22, SSRP1, ZNF101, PSMD1, EBNA1BP2, TFDP1, HSP90AB1,
ASIP, MAPK1IP1L, INHBE, WDR36, LIF, YY2, TAF9, PRMT5, WDR35, ARF4, LOC101929297, SRPRB, NSUN2, DDX21, SOCS2, MIEF1, OXNAD1, CSTF2, STIP1, MRPL20, CCDC59, EMC2, ZWILCH, AIMP1, AATF,
DGKG, HACD3, DFFA, FERRY3, SNHG16, RWDD4, NRAV, KIF3B, MAPKAPK3, C6orf120, ALKBH2, PHB2, SLC12A2, EIF2B5, JAG2, PAPOLA, VAPA, SLC25A12, KPNB1, IPO11, BNIP1, NFKBIB, SUPV3L1, SKA1, ACTR5

Down-regulated or lower (300):
ABAT, ABCC6P1, ABCC9, ABHD17A, ABI1, ACP3, ADCY7, ADD1, ADD3, ADI1, AHRR, AIF1, AKR1C1, ALDH1A1, ALPK1, ANAPC7, ANKRD20A9P, ANXA4, ANXA5, APOBR, ARHGAP1, ARHGAP17, ARHGAP23, ARNT2, ASAH1,
ASRGL1, ATP2B4, ATP5MC2, ATP6AP1, ATXN10, BACC1, BBIP1, BRPF1, BTG1, CALCOCO2, CASP1, CBX1, CCDC14, CCDC159, CCDC28A, CCDC69, CCL28, CCNB1IP1, CCNG1, CCNG2, CD302, CD63, CD79A, CENPBD1P, CES2,
CHN2, CHRAC1, CHST12, CHTF8, COG4, COL5A1, COMMD6, CPM, CPSF3, CPXM1, CRACD, CRBN, CREB3L4, CRISPLD1, CTNNBL1, CTNND1, CTPS2, CTSG, DDAH2, DDOST, DEF6, DENND6A, DNAL4, DZANK1, EBLN2,
EEF1A1, EEF1G, EFHC2, EGLN2, EIF4B, EIF4EBP2, ELF4, FAM8A1, FANCG, FIG4, FKBP8, FOXN3, FRAT1, FXYD5, GANC, GCNT1, GIMAP6, GIT2, GLMP, GNPAT, GPAA1, GPR22, GRN, GYPC, H1-10,
H2BC10, H2BW4P, H6PD, HADHB, HAUS1, HCLS1, HDGFL2, HECA, HEMGN, HIRIP3, HLA-A, HLA-DMA, HLA-DPB1, HLA-DRB6, HMG20B, HOMER3, HYI, IDH2, IFT122, IFT52, IGFBP7, IL12RB1, ING2, IRAG2, IRS2,
ITM2A, ITPKB, KDSR, KIAA0930, KIF20A, KLHDC1, KLHDC2, LAPTM4A, LINC00424, LINC01000, LINC01449, LMO7DN, LOC100507547, LOC441124, LRCH4, LYRM9, MACROH2A1, MAGED1, MAGED2, MAML3, MAN2B1, MAP2K6, MARCHF1, MARCHF8, MEIS1,
MKRN1, MPND, MPP1, MRTFA, MYO1F, MYO9B, NDUFA12, NEXN, NKX3-2, NOP53, NRM, NUP210, NUSAP1, OS9, OSTF1, P3H1, PACS2, PAIP2, PAQR4, PARP11, PASK, PCBP3, PEG3-AS1, PHC1, PIGT,
PIK3C3, PINK1, PJA1, PKIG, PLAC8, PLEKHM2, PLXND1, PMS2P1, POLD1, PPDPF, PPP1R21, PPP1R3F, PREX1, PRKCSH, PRXL2A, PSEN1, PTGDR2, PTK2B, PTPN23, PTPN6, PTPRA, PTTG1IP, PXMP2, QARS, QKI,
RAB2A, RALB, RALBP1, RBKS, RELL1, RHOG, RIPK3, RNASEK, RNASET2, RNF220, ROR1-AS1, RPL14, RPL23A, RPL3, RPL7A, RPN2, RPS17, RPS18, RPS25, RPS3A, RPS6KA4, RPS9, RTF1, S100A4, SCP2,
SDCBP, SEC11A, SECTM1, SERINC5, SERPINB1, SH3BGRL, SIK3, SIPA1, SLA, SLC24A1, SLU7, SMIM19, SMUG1, SNF8, SORCS1, SOX4, SPPL3, SPSB3, SPTAN1, STMN1, STRADA, SUMO3, SUSD6, SYNE1, TANK,
TBC1D10C, TBC1D13, TCAF1, TK1, TMED4, TMEM18, TMEM219, TMEM242, TMEM44, TMEM63A, TNFAIP8, TNS3, TOP2B, TP53, TPT1, TRIM69, TRIM8, TRIO, TSPAN31, TTLL1, UBA7, ULK2, USF2, USP4, VIPAS39,
VPS39, WBP1L, WDR45, WDR5B, WSCD2, WWOX, YPEL5, ZBED3-AS1, ZBTB3, ZBTB35, ZDHHC7, ZFP90, ZNF189, ZNF268, ZNF292, ZNF33B, ZNF362, ZNF443, ZNF521, ZNF555, ZNF766, ZNF791, ZSCAN16, ZSCAN26, ZSWIM8

Study: GDS4046
